Organism: Homo sapiens
Source: Harmonizome dataset LINCS L1000 CMAP Signatures of Differentially Expressed Genes for Small Molecules
Set type: small molecule perturbation
Association: gene-small molecule associations by differential expression of gene following small molecule perturbation
Measurement: gene expression by L1000 assay

Increased expression (80):
SERPINB5, SPARC, MTCL1, BTG2, FHL2, ALDH3A1, PIEZO2, IGF1R, S100A2, GDF15, DDIT4, ALDH3A2, TCTA, TNFRSF10B, PTPRM, FAS, BEX1, DDB2, PRSS23, EREG, NTRK2, DUSP4, SEL1L3, MAP7, FDXR,
CCN1, SESN1, KRT17, QPCT, COXFA4L2, GUSBP3, SEMA3C, PSAP, MLPH, TIGAR, RRAGD, KRT16, YBX3, RFX5, CPA3, HEG1, RNF128, MICALL1, IRS2, SERPINE2, ZMAT3, JCHAIN, DUSP1, TMEM45A, AIM2,
RHOQ, PI3, GPX2, PLCB4, AKR1B10, PLK2, DUSP2, 1060P11.3, TPD52, AREG, HSPB8, SPINK2, SIK1, FOSL1, SFN, NEBL, LGALS3BP, PERP, DKK3, GADD45A, LAMB3, PHLDA2, CSRP1, IER3, KRT6A,
KRT6B, SH3BP5, MET, SPATA20, GLS

Decreased expression (73):
- A2M (alpha-2-macroglobulin)
- APOD (apolipoprotein D)
- ARL6IP1 (ARL6 interacting reticulophagy regulator 1)
- ASPM (assembly factor for spindle microtubules)
- ASS1 (argininosuccinate synthase 1)
- AURKA (aurora kinase A)
- BIRC5 (baculoviral IAP repeat containing 5)
- BUB1 (BUB1 mitotic checkpoint serine/threonine kinase)
- CCK (cholecystokinin)
- CCNA2 (cyclin A2)
- CCNF (cyclin F)
- CDC20 (cell division cycle 20)
- CDCA3 (cell division cycle associated 3)
- CDCA8 (cell division cycle associated 8)
- CENPA (centromere protein A)
- CENPE (centromere protein E)
- CENPF (centromere protein F)
- CEP55 (centrosomal protein 55)
- DEPDC1 (DEP domain containing 1)
- DKK1 (dickkopf Wnt signaling pathway inhibitor 1)
- DLGAP5 (DLG associated protein 5)
- DPP4 (dipeptidyl peptidase 4)
- ESPL1 (extra spindle pole bodies like 1, separase)
- GATM (glycine amidinotransferase)
- GTSE1 (G2 and S-phase expressed 1)
- H2AC8 (H2A clustered histone 8)
- H2BC8 (H2B clustered histone 8)
- H4C3 (H4 clustered histone 3)
- HJURP (Holliday junction recognition protein)
- HMGB2 (high mobility group box 2)
- HMMR (hyaluronan mediated motility receptor)
- HOXC10 (homeobox C10)
- HSPA1A (heat shock protein family A (Hsp70) member 1A)
- KIF14 (kinesin family member 14)
- KIF18A (kinesin family member 18A)
- KIF18B (kinesin family member 18B)
- KIF20A (kinesin family member 20A)
- KIF23 (kinesin family member 23)
- KIF2C (kinesin family member 2C)
- KIF4A (kinesin family member 4A)
- KPNA2 (karyopherin subunit alpha 2)
- LAMP5 (lysosome associated membrane protein 5)
- MARCKS (myristoylated alanine rich protein kinase C substrate)
- MDK (midkine)
- MKI67 (marker of proliferation Ki-67)
- MT1E (metallothionein 1E)
- MT1F (metallothionein 1F)
- NCAPG (non-SMC condensin I complex subunit G)
- NDC80 (NDC80 kinetochore complex component)
- NEK2 (NIMA related kinase 2)
- NR2F2 (nuclear receptor subfamily 2 group F member 2)
- NUSAP1 (nucleolar and spindle associated protein 1)
- OSR2 (odd-skipped related transciption factor 2)
- PBK (PDZ binding kinase)
- PDGFC (platelet derived growth factor C)
- PIMREG (PICALM interacting mitotic regulator)
- PLAAT4 (phospholipase A and acyltransferase 4)
- PLK1 (polo like kinase 1)
- PRC1 (protein regulator of cytokinesis 1)
- PTTG1 (PTTG1 regulator of sister chromatid separation, securin)
- QKI (QKI, KH domain containing RNA binding)
- RAD21 (RAD21 cohesin complex component)
- RARRES1 (retinoic acid receptor responder 1)
- SPAG5 (sperm associated antigen 5)
- SPC25 (SPC25 component of NDC80 kinetochore complex)
- SPTBN1 (spectrin beta, non-erythrocytic 1)
- TLE1 (TLE family member 1, transcriptional corepressor)
- TMPO (thymopoietin)
- TOP2A (DNA topoisomerase II alpha)
- TPX2 (TPX2 microtubule nucleation factor)
- TTK (TTK protein kinase)
- UBE2C (ubiquitin conjugating enzyme E2 C)
- UBE2S (ubiquitin conjugating enzyme E2 S)

Gene list: BRD-A82371568_-666_MCF7_6.0_h_10.0_um
